Organism: Homo sapiens
Source: Enrichr library LINCS L1000 Chem Pert
Set type: genes differentially expressed after treatment with a drug or compound
Resource: https://clue.io/

Up-regulated or higher (51):
ZMAT3 COL4A5 BTG2 CA12 GNA15 SLC38A1 ARID5B ADIRF MFAP5 EFEMP1 ODC1 FNBP1 TFRC ESR1 TMEM106C PNMA2 DENND1B CDKN1A HTR2B PRUNE2 ECHDC2 ABAT MYL9 HERC5 AHNAK2
H2BC12 HSPA2 SNX6 KIZ FDXR AK4 ASS1 H2AC6 RPS27L BAX SLC16A1 ATP1A2 GATA3 DDB2 HSPB8 HACD1 CPE IER5 CLU ID4 DSE CHI3L1 SAMSN1 CCNG1 HSPA8
EEF1A2

Down-regulated or lower (81):
- ALDH1A1 (aldehyde dehydrogenase 1 family member A1)
- ALDH1A3 (aldehyde dehydrogenase 1 family member A3)
- ANO1 (anoctamin 1)
- APOD (apolipoprotein D)
- ASPH (aspartate beta-hydroxylase)
- BASP1 (brain abundant membrane attached signal protein 1)
- CD24 (CD24 molecule)
- CDKN1C (cyclin dependent kinase inhibitor 1C)
- CEACAM6 (CEA cell adhesion molecule 6)
- CEMIP2 (cell migration inducing hyaluronidase 2)
- COL4A2 (collagen type IV alpha 2 chain)
- CSGALNACT1 (chondroitin sulfate N-acetylgalactosaminyltransferase 1)
- CXCL1 (C-X-C motif chemokine ligand 1)
- DUSP4 (dual specificity phosphatase 4)
- DUSP6 (dual specificity phosphatase 6)
- EDNRB (endothelin receptor type B)
- ENO1 (enolase 1)
- ERBB3 (erb-b2 receptor tyrosine kinase 3)
- ETS2 (ETS proto-oncogene 2, transcription factor)
- ETV1 (ETS variant transcription factor 1)
- FN1 (fibronectin 1)
- FOSL1 (FOS like 1, AP-1 transcription factor subunit)
- FXYD3 (FXYD domain containing ion transport regulator 3)
- GNE (glucosamine (UDP-N-acetyl)-2-epimerase/N-acetylmannosamine kinase)
- HLA-DMA (major histocompatibility complex, class II, DM alpha)
- HLA-DPA1 (major histocompatibility complex, class II, DP alpha 1)
- HLA-DPB1 (major histocompatibility complex, class II, DP beta 1)
- HLA-DQA1 (major histocompatibility complex, class II, DQ alpha 1)
- HLA-DQB1 (major histocompatibility complex, class II, DQ beta 1)
- HLA-DRA (major histocompatibility complex, class II, DR alpha)
- HOPX (HOP homeobox)
- IER3 (immediate early response 3)
- IGFBP3 (insulin like growth factor binding protein 3)
- IGHM (immunoglobulin heavy constant mu)
- INHBA (inhibin subunit beta A)
- ITGA6 (integrin subunit alpha 6)
- KHDRBS3 (KH RNA binding domain containing, signal transduction associated 3)
- KLF4 (KLF transcription factor 4)
- KRT7 (keratin 7)
- LEF1 (lymphoid enhancer binding factor 1)
- LPXN (leupaxin)
- MARCKS (myristoylated alanine rich protein kinase C substrate)
- MGLL (monoglyceride lipase)
- MLLT11 (MLLT11 transcription factor 7 cofactor)
- MS4A1 (membrane spanning 4-domains A1)
- MT1X (metallothionein 1X)
- NEDD9 (neural precursor cell expressed, developmentally down-regulated 9)
- NES (nestin)
- NETO2 (neuropilin and tolloid like 2)
- NRN1 (neuritin 1)
- NRP1 (neuropilin 1)
- NTS (neurotensin)
- PHLDA1 (pleckstrin homology like domain family A member 1)
- PHLDA2 (pleckstrin homology like domain family A member 2)
- SCGB2A1 (secretoglobin family 2A member 1)
- SCGB2A2 (secretoglobin family 2A member 2)
- SFRP1 (secreted frizzled related protein 1)
- SGK1 (serum/glucocorticoid regulated kinase 1)
- SH3BP4 (SH3 domain binding protein 4)
- SLC15A2 (solute carrier family 15 member 2)
- SOX11 (SRY-box transcription factor 11)
- SPARC (secreted protein acidic and cysteine rich)
- SPATS2L (spermatogenesis associated serine rich 2 like)
- SPRY4 (sprouty RTK signaling antagonist 4)
- SPTBN1 (spectrin beta, non-erythrocytic 1)
- STC1 (stanniocalcin 1)
- TCF7 (transcription factor 7)
- TFAP2B (transcription factor AP-2 beta)
- TFAP2C (transcription factor AP-2 gamma)
- TFF3 (trefoil factor 3)
- TFPI2 (tissue factor pathway inhibitor 2)
- TGFBI (transforming growth factor beta induced)
- TGFBR2 (transforming growth factor beta receptor 2)
- TIMP3 (TIMP metallopeptidase inhibitor 3)
- TM4SF1 (transmembrane 4 L six family member 1)
- TMSB15A (thymosin beta 15A)
- TNC (tenascin C)
- TNFRSF21 (TNF receptor superfamily member 21)
- TSPAN8 (tetraspanin 8)
- VSNL1 (visinin like 1)
- WWTR1 (WW domain containing transcription regulator 1)

Set: LJP005 A375 24H-geldanamycin-0.04
